# Kdm6a KD mouse GSE45034 sample 1303

Organism: Mus musculus
Source: Enrichr library Gene Perturbations from GEO
Set type: genes differentially expressed after knockdown, knockout, mutation or overexpression of the named gene
Resource: http://www.ncbi.nlm.nih.gov/geo/

Up-regulated or higher (220):
1700001K19Rik, 1700020N01Rik, 4933401B06Rik, 9330121J05Rik, A930003A15Rik, Abcg8, Add2, AI429214, Aldoart2, Alyref2, Alyreffm9, Ankrd34c, Anp32-ps, Anxa3, Apol7c, Aqp8, Areg, Armc12, Atp2a1, AY512915, AY702102, BC027072, BC049688, BC051628, BC051665,
BC117090, Bex1, Bglap3, Bloc1s4, Bmp15, C030048H21Rik, C1ql2, C1ra, Card11, Cbr3, Ccdc154, Ccdc22, Ccdc78, Ccdc88b, Ccn1, Cd1d2, Cd207, Cdh2, Cfap97d1, Chat, Chrm3, Clec2m, Clec4d, Clic1, Cngb3,
Col4a3, Col9a3, Ctsl, Cyp2d26, Cyp4a12a, D130050E23Rik, Defb22, Dnase2b, Drc10, Drc12, E130304I02Rik, Eif1ad7, Epdr1, F3, Fabp12, Fabp9, Fam90a1b, Ffar1, Gdap1, Gjd3, Gldn, Gm10536, Gm11810, Gm16405, Gm5471,
Gm5590, Gm9785, Gpr15, Gsdma3, Gsn, Gucy2c, Gucy2d, Gzmn, H1f6, H2-M10.2, H2-M10.5, Hottip, Htra1, Ifne, Ifnl2, Igfbp6, Igkv6-23, Inhbb, Kcna4, Kcng2, Kcnj8, Kcnj9, Kcnk16, Rbp2, Kdr,
Kif2b, Kiss1, Klhl4, Klk12, Klk1b11, Krt18, Krt36, Krt86, Lamc2, Lep, Lgals3, Lgalsl2, Lhfpl3, Lipc, Lipm, Lman1l, Lrrc66, Mal, Mc3r, Mchr1, Mir200a, Mir205, Mir218-2, Mir222, Mir320,
Mir326, Mir345, Mir455, Mir551b, Mir703, Misfa, Mmrn2, Mog, Msmb, Mylk2, Myoz2, Ndn, Ndnf, Ndufb6, Nms, Npsr1, Nwd2, Olfr100, Oog4, Or2ag15, Or2ak7, Or2w3b, Or52ad1, Or56a5, Or5g29,
Or5p4, Or6b13, Or6c201, Or6c65, Or6n1, Or7a39, Or7c19, Or8g2, Orm1, Pah, Pcdhb15, Penk, Pfdn5, Pfpl, Pheta2, Pigz, Plin2, Pou5f1-rs4, Ppfia2, Ppp1r14d, Pramel23, Prl, Prss30, Rdh16, Rilp,
S100a10, Scrn1, Sema3c, Serpina11, Serpinb9b, Sft2d2, Siglec15, Slc16a8, Slc1a7, Slc22a13, Slc22a16, Slc6a18, Smim23, Spaar, Spag8, Spem1, Sprr2k, Sstr1, Stfa1, Stx19, Sv2b, Syt12, Tenm2, Tex13b, Thbs1,
Tmbim4, Tmco2, Tmem123, Tmem176b, Tmem207, Tmem255a, Tmem269, Tmem270, Tmprss3, Tnfsf11, Tnni2, Treh, Tsks, Ush1g, Usp17ld, Vmn1r13, Vmn1r171, Vmn1r174, Zeb2os, Zg16

Down-regulated or lower (380):
1700001L05Rik, 1700019A02Rik, 1700024J04Rik, 1700072H12Rik, 1700091H14Rik, 1700113H08Rik, 2410024N13Rik, 4930480E11Rik, 4930519F16Rik, 4930555G01Rik, 5430411C19Rik, 9330155M09Rik, A430107J10Rik, AB010352, Abhd18, Acbd5, Acss1, Adam4, Adamts6, Adm, AI182371, Akr1c19, Ankrd7, Apobec2, Ark2c,
Arxes1, Asb14, Atg4c, Atp1b2, B230325K18Rik, BC002059, BC005561, BC067074, Bgn, Bhlhe41, Bmpr2, Bnip3, Boll, C030005K15Rik, C130023O10Rik, C1s1, C3ar1, Calcoco2, Capza1b, Ccl7, Ccr1, Cenpk, Cenpw, Cetn3, Cfap47,
Clhc1, Cphx1, Cry1, Crygd, Ctla2a, Cxcl13, Cyp2r1, D3Ertd751e, Dab2, Defb38, Dppa1, Dppa3, Echdc1, Eea1, Efhb, Egln3, Eid1, Elf3, Enpp2, Etfrf1, F630048H11Rik, Fabp7, Fam169b, Fbxo48, Fcgr4,
Fchsd2, Foxr2, Fra10ac1, Frmd3, Fry, Fut9, Gabra6, Gdap10, Gemin6, Glp1r, Gm10351, Gm10484, Gm10551, Gm13033, Gm16498, Gm20274, Gm4787, Gm5174, Gm5709, Gm5919, Gm6020, Gpr4, Gtf3c2, H3c15, Hesx1,
Homer2, I830077J02Rik, Ifit1bl2, Ifitm7, Ift70b, Igkv4-55, Il2rg, Ipp, Kdm6a, Kif24, Kin, Klk1b3, Klrb1f, Krtap13-21, Lce1b, Lce1g, Lce1i, Lce3b, Lgi1, Lipo1, Lmo7, LOC100505155, Lrr1, Lrrn4cl, Mc5r,
Mcf2, Mcpt1, Mcts1, Mef2d, Meiob, Mettl4, Mir130a, Mir1839, Mir186, Mir190b, Mir192, Mir199b, Mir19b-2, Mir206, Mir297b, Mir29a, Mir34a, Mir363, Mir367, Mir374b, Mir379, Mir380, Mir411, Mir412, Mir421,
Mir466, Mir467b, Mir467d, Mir505, Mir547, Mir568, Mir665, Mir669a-2, Mir669c, Mir672, Mir7-1, Mir99a, Mix23, Mlf1, Ms4a4c, Mucl1, Mug7-ps, Naa30, Naaladl1, Napb, Nedd4, Nlrp9b, Noxred1, Nudt11, Nynrin,
Odf2l, Oog3, Or10ak9, Or10d4b, Or10q1, Or11g26, Or11g27, Or11h23, Or13a17, Or13a25, Or14a258, Or1e1c, Or1e23, Or1e35, Or1j12, Or1j15, Or1j16, Or2a14, Or2ag17, Or2d2b, Or2f1b, Or2n1, Or4a72, Or4c106, Or4c112,
Or4c12, Or4f54, Or4k15, Or4k2, Or52e19b, Or52e8b, Or52n20, Or52n4b, Or5af2, Or5an1, Or5an10, Or5b106, Or5b112, Or5b113, Or5b119, Or5d43, Or5h22, Or5k1, Or5p50, Or5p61, Or5w1, Or5w17, Or5w8, Or6c217, Or7d9,
Or7g19, Or7g22, Or8d4, Or8g17, Or8g52, Or8g54, Or8k16, Or8k28, Or8k33, Or9m1b, Oxct2a, P2ry10b, Papss2, Pde4d, Pde8a, Phtf1os, PIH1D3, Pik3r3, Plac8, Platr25, Plekha2, Pllp, Plp1, Plscr1l1, Pnet-ps,
Ppil6, Ppp4r4, Prelid2, Prg4, Prl2c1, Prlr, Prmt8, Rasa2, Rasgef1a, Rasgrp1, Rasgrp3, Rasl2-9, Rassf9, Rbm12b2, Rbm4, Rbm47, Rbm48, Rex1bd, Rian, Rlig1, Rnf5, Rny1, Rora, Rrs1, Samd9l,
Scgn, Serpinb1b, Spic, Serpinb6c, Sestd1, Setdb2, Sfrp1, Sgo2b, Slc22a29, Slc23a1, Slc9b1, Smarca1, Smr2, Smtnl2, Snap25, Snora19, Snora23, Snora28, Snora34, Snora74a, Snord115, Snord118, Snord22, Snord35a, Snord61, Snord68,
Snord7, Snrnp48, Spaca6, Spata22, Spdl1, Spmap1, Sprr2b, St6galnac1, Stc1, Sting1, Stox2, Sult2a2, Sva, Sycp1, Sycp2, Sycp3, Tas2r122, Tas2r125, Tbrg3, Tcl1, Tex26, Thoc2l, Tlr11, Tmlhe, Tmsb15l,
Tnfsf8, Tppp3, Trmt11, Ttc23, Ttpa, Uchl4, V165-D-J-C mu, Vmn1r201, Vmn1r203, Vmn1r206, Vmn1r211, Vmn1r214, Vmn1r219, Vmn1r222, Vmn1r236, Vmn1r24, Vmn1r42, Vmn2r10, Vmn2r18, Vmn2r28, Vmn2r69, Vmn2r75, Vmn2r78, Vmn2r85, Vmn2r86,
Vmn2r96, Vps13c, Xlr3b, Zbtb32, Zfp101, Zfp326, Zfp420, Zfp442, Zfp472, Zfp563, Zfp654, Zfp69, Zfp760, Zfp781a, Zfp788, Zfp81, Zfp811, Zfp820, Zfp830, Zfp939, Zfp942, Zfp943, Zfp946, Zfp950, Zfy1,
Zim1, Zp3, Zup1, Zyg11a

Study: GSE45034
